Silodosin_NCI-H2347
Homo sapiens, Harmonizome dataset Tahoe Therapeutics Tahoe 100M Perturbation Atlas

Silodosin perturbation in NCI-H2347 cell line (Tahoe Therapeutics)

Set type: drug perturbation
Association: gene-drug perturbation associations by differential expression of gene following drug perturbation
Measurement: gene expression by RNA-seq

Increased expression (100):
- ASPH (aspartate beta-hydroxylase)
- FN1 (fibronectin 1)
- NAMPT (nicotinamide phosphoribosyltransferase)
- HSPA5 (heat shock protein family A (Hsp70) member 5)
- DCBLD2 (discoidin, CUB and LCCL domain containing 2)
- FNDC3B (fibronectin type III domain containing 3B)
- MAL2 (mal, T cell differentiation protein 2)
- ELL2 (elongation factor for RNA polymerase II 2)
- EIF4G2 (eukaryotic translation initiation factor 4 gamma 2)
- PABPC1 (poly(A) binding protein cytoplasmic 1)
- ERO1A (endoplasmic reticulum oxidoreductase 1 alpha)
- NPM1 (nucleophosmin 1)
- HSP90AB1 (heat shock protein 90 alpha family class B member 1)
- FXR1 (FMR1 autosomal homolog 1)
- PTK2 (protein tyrosine kinase 2)
- TFG (trafficking from ER to golgi regulator)
- DHX15 (DEAH-box helicase 15)
- RAD21 (RAD21 cohesin complex component)
- FAM13A (family with sequence similarity 13 member A)
- PCBP2 (poly(rC) binding protein 2)
- GRB10 (growth factor receptor bound protein 10)
- CD47 (CD47 molecule)
- MEF2A (myocyte enhancer factor 2A)
- HNRNPA1 (heterogeneous nuclear ribonucleoprotein A1)
- ADAM9 (ADAM metallopeptidase domain 9)
- NUP58 (nucleoporin 58)
- HNRNPA2B1 (heterogeneous nuclear ribonucleoprotein A2/B1)
- TBL1XR1 (TBL1X/Y related 1)
- NAV2 (neuron navigator 2)
- HIF1A (hypoxia inducible factor 1 subunit alpha)
- TXNRD1 (thioredoxin reductase 1)
- MSN (moesin)
- CD46 (CD46 molecule)
- ARRDC3 (arrestin domain containing 3)
- SLC5A3 (solute carrier family 5 member 3)
- CHD1 (chromodomain helicase DNA binding protein 1)
- PAPOLA (poly(A) polymerase alpha)
- TSC22D2 (TSC22 domain family member 2)
- GLS2 (glutaminase 2)
- EEF1A1 (eukaryotic translation elongation factor 1 alpha 1)
- ITGB1 (integrin subunit beta 1)
- MATR3 (matrin 3)
- MSMO1 (methylsterol monooxygenase 1)
- RNF145 (ring finger protein 145)
- MIER1 (MIER1 transcriptional regulator)
- NCKAP1 (NCK associated protein 1)
- IL6ST (interleukin 6 cytokine family signal transducer)
- KIAA1217 (KIAA1217)
- CDC73 (cell division cycle 73)
- TRIO (trio Rho guanine nucleotide exchange factor)
- ZNF292 (zinc finger protein 292)
- UBA6 (ubiquitin like modifier activating enzyme 6)
- MYH9 (myosin heavy chain 9)
- CCNL1 (cyclin L1)
- QKI (QKI, KH domain containing RNA binding)
- CALM2 (calmodulin 2)
- HSPA8 (heat shock protein family A (Hsp70) member 8)
- NFKB1 (nuclear factor kappa B subunit 1)
- USP9X (ubiquitin specific peptidase 9 X-linked)
- WAC (WW domain containing adaptor with coiled-coil)
- VMP1 (vacuole membrane protein 1)
- NFKBIZ (NFKB inhibitor zeta)
- KDM6A (lysine demethylase 6A)
- PSMD14 (proteasome 26S subunit, non-ATPase 14)
- GARS1 (glycyl-tRNA synthetase 1)
- DHX9 (DExH-box helicase 9)
- ALCAM (activated leukocyte cell adhesion molecule)
- UBE2E2 (ubiquitin conjugating enzyme E2 E2)
- PEG10 (paternally expressed 10)
- LUC7L3 (LUC7 like 3 pre-mRNA splicing factor)
- ARL5B (ARF like GTPase 5B)
- SPTBN1 (spectrin beta, non-erythrocytic 1)
- CENPF (centromere protein F)
- SMURF2 (SMAD specific E3 ubiquitin protein ligase 2)
- ECT2 (epithelial cell transforming 2)
- FHIT (fragile histidine triad diadenosine triphosphatase)
- TMBIM6 (transmembrane BAX inhibitor motif containing 6)
- IRF6 (interferon regulatory factor 6)
- DYRK1A (dual specificity tyrosine phosphorylation regulated kinase 1A)
- USP3 (ubiquitin specific peptidase 3)
- RBPJ (recombination signal binding protein for immunoglobulin kappa J region)
- PPP2R2A (protein phosphatase 2 regulatory subunit Balpha)
- MAP4K5 (mitogen-activated protein kinase kinase kinase kinase 5)
- ANXA5 (annexin A5)
- PRKDC (protein kinase, DNA-activated, catalytic subunit)
- PGK1 (phosphoglycerate kinase 1)
- SMG7 (SMG7 nonsense mediated mRNA decay factor)
- APLP2 (amyloid beta precursor like protein 2)
- ACTR3 (actin related protein 3)
- HNRNPDL (heterogeneous nuclear ribonucleoprotein D like)
- HIVEP2 (HIVEP zinc finger 2)
- RICTOR (RPTOR independent companion of MTOR complex 2)
- MBNL1 (muscleblind like splicing regulator 1)
- PUM1 (pumilio RNA binding family member 1)
- CPNE8 (copine 8)
- SGMS2 (sphingomyelin synthase 2)
- HNRNPD (heterogeneous nuclear ribonucleoprotein D)
- HYCC1 (hyccin PI4KA lipid kinase complex subunit 1)
- DENND4A (DENN domain containing 4A)
- RAD23B (RAD23 nucleotide excision repair protein B)

Decreased expression (100):
- FTL (ferritin light chain)
- PTMA (prothymosin alpha)
- ACTG1 (actin gamma 1)
- TMSB10 (thymosin beta 10)
- GAPDH (glyceraldehyde-3-phosphate dehydrogenase)
- TPT1 (tumor protein, translationally-controlled 1)
- RPL35A (ribosomal protein L35a)
- FBXO32 (F-box protein 32)
- ISG15 (ISG15 ubiquitin like modifier)
- WSB1 (WD repeat and SOCS box containing 1)
- LAMB3 (laminin subunit beta 3)
- MT2A (metallothionein 2A)
- IFI27 (interferon alpha inducible protein 27)
- LIMCH1 (LIM and calponin homology domains 1)
- IFITM3 (interferon induced transmembrane protein 3)
- S100A6 (S100 calcium binding protein A6)
- IFI6 (interferon alpha inducible protein 6)
- CSTB (cystatin B)
- HLA-B (major histocompatibility complex, class I, B)
- RPS29 (ribosomal protein S29)
- BASP1 (brain abundant membrane attached signal protein 1)
- TMSB4X (thymosin beta 4 X-linked)
- RPLP1 (ribosomal protein lateral stalk subunit P1)
- RPLP2 (ribosomal protein lateral stalk subunit P2)
- SOX4 (SRY-box transcription factor 4)
- RPS8 (ribosomal protein S8)
- EIF1 (eukaryotic translation initiation factor 1)
- TPM4 (tropomyosin 4)
- LPP (LIM domain containing preferred translocation partner in lipoma)
- RPS19 (ribosomal protein S19)
- RPS3 (ribosomal protein S3)
- HLA-A (major histocompatibility complex, class I, A)
- IFITM1 (interferon induced transmembrane protein 1)
- RPL34 (ribosomal protein L34)
- EXT1 (exostosin glycosyltransferase 1)
- VIM (vimentin)
- GNAS (GNAS complex locus)
- RPL37A (ribosomal protein L37a)
- RPS27 (ribosomal protein S27)
- RPL8 (ribosomal protein L8)
- RPS12 (ribosomal protein S12)
- IFI16 (interferon gamma inducible protein 16)
- RAB7A (RAB7A, member RAS oncogene family)
- CAVIN1 (caveolae associated protein 1)
- SAMD4A (sterile alpha motif domain containing 4A)
- S100A9 (S100 calcium binding protein A9)
- S100A10 (S100 calcium binding protein A10)
- RPS6 (ribosomal protein S6)
- RPL31 (ribosomal protein L31)
- MYO1E (myosin IE)
- RPL9 (ribosomal protein L9)
- RPS13 (ribosomal protein S13)
- IGFBP3 (insulin like growth factor binding protein 3)
- RPL19 (ribosomal protein L19)
- KDM5B (lysine demethylase 5B)
- ARID4B (AT-rich interaction domain 4B)
- YY1 (YY1 transcription factor)
- RAI14 (retinoic acid induced 14)
- RPL23 (ribosomal protein L23)
- SMURF1 (SMAD specific E3 ubiquitin protein ligase 1)
- RPL36 (ribosomal protein L36)
- MAP3K13 (mitogen-activated protein kinase kinase kinase 13)
- EEF1D (eukaryotic translation elongation factor 1 delta)
- COXFA4L3 (cytochrome c oxidase associated subunit FA4L3)
- RNF213 (ring finger protein 213)
- RRBP1 (ribosome binding protein 1)
- RPS17 (ribosomal protein S17)
- SLC38A1 (solute carrier family 38 member 1)
- PKM (pyruvate kinase M1/2)
- ARL6IP1 (ARL6 interacting reticulophagy regulator 1)
- CD63 (CD63 molecule)
- TPI1 (triosephosphate isomerase 1)
- LMNA (lamin A/C)
- RPL37 (ribosomal protein L37)
- RPS27A (ribosomal protein S27a)
- RPS25 (ribosomal protein S25)
- SH3KBP1 (SH3 domain containing kinase binding protein 1)
- F3 (coagulation factor III, tissue factor)
- RPL12 (ribosomal protein L12)
- P4HA1 (prolyl 4-hydroxylase subunit alpha 1)
- RPL7A (ribosomal protein L7a)
- BLZF1 (basic leucine zipper nuclear factor 1)
- FBXO11 (F-box protein 11)
- HLA-E (major histocompatibility complex, class I, E)
- UQCRB (ubiquinol-cytochrome c reductase binding protein)
- SQSTM1 (sequestosome 1)
- RPS14 (ribosomal protein S14)
- SRP54 (signal recognition particle 54)
- PARP14 (poly(ADP-ribose) polymerase family member 14)
- RPL36A (ribosomal protein L36a)
- ACBD3 (acyl-CoA binding domain containing 3)
- KLHL24 (kelch like family member 24)
- CEP350 (centrosomal protein 350)
- ENO2 (enolase 2)
- RABGEF1 (RAB guanine nucleotide exchange factor 1)
- FBXO34 (F-box protein 34)
- WASF2 (WASP family member 2)
- ITGA2 (integrin subunit alpha 2)
- HNRNPH1 (heterogeneous nuclear ribonucleoprotein H1)
- S100A11 (S100 calcium binding protein A11)
